Organism: Rattus norvegicus
Source: Enrichr library DrugMatrix
Set type: genes differentially expressed in rat or human cells and tissues after a compound
Resource: https://ntp.niehs.nih.gov/drugmatrix/

Up-regulated or higher (309):
Abhd17c, Abhd8, Acaa1b, Acaa2, Acadvl, Acox1, Acsl3, Acsl4, Acsm2, Acss2, Acy1, Adh1c, Adora3, Adss2, Auh, Agxt2, Aif1, Akr1a1, Akr7a3, Amfr, Anapc2, Anapc5, Arfgef1, Arl8b, Asic3,
Atp1b1, Atp5f1a, Atp6v1a, Baat, Banf1, Baz1b, Bdh2, Bkgd, Btg2, C1h11orf58, C1qbp, Calm3, Capn15, Cav1, Ccn2, Ccni, Cd74, Cdc42, Cdk5, Cdkn2c, Cdv3l1, Cebpd, Chd1l, Chmp5, Chst10,
Chtopl1, Clcn1, Clpx, Clybl, Cog4, Comt, Copz1, Cotl1, Cpd, Crat, Crtap, Ctsd, Ctsl, Cux1-ps1, Cx3cl1, Cyp2e1, Dapk1, Ddc, Decr1, Depp1, Dhtkd1, Dlat, Dpp4, Dus1l, Dusp3,
Dusp7, Eci3, Egln1, Ehd1, Ehhadh, Eif3h, Ephx1, Esd, Etnk1, F3, Faap24, Fastkd2, Fhl1, Fmo3, Fn3k, Folr1, Furin, G0s2, G6pc1, Gabarap, Gadd45a, Gal, Galnt11, Gamt, Gc,
Gclc, Gclm, Ghdc, Gk, Glb1, Glod5, Glul, Glyatl2, Gnb1, Gpx3, Grhpr, Gsr, Gsta3, Gstt3, Guk1, Haao, Hacl1, Hadh, Hadhb, Hao2, Hddc3, Herpud1, Hexa, Hibadh, Hmga2,
Hnrnpk, Hpn, Hrg, Hspa2, Hspa5, Hspa8, Ibsp, Idi1, Ifrd1, Il33, Inhbe, Inmt, Ip6k1, Ivns1abp, Jun, Kiaa1191, Klf15, Klk1b3, Kmo, Kti12, Lad1, Lamp1, LOC120102456, LOC685548, LOC690109,
Lrpap1, Lsm5, Lypla2, Maf, Mag, Man2c1, Mccc1, Med1, Mgat3, Mif, Mlycd, Mmp2, Mrfap1, Mrps30, Mrps5, Msmo1, Mtss1, Nat8f3, Ndel1, Ndrg1, Ndufb11, Ndufb5, Ndufb8, Ndufs7, Nipsnap1,
Nit2, Nlgn2, Nme2, Nomo1, Npc2, Nprl2, Nptxr, Nr1h4, Odc1, Osgin1, Oxa1l, Pabir1, Pah, Papss1, Paxx, Pbld1, Pcbp1, Pcca, Pck1, Pcsk7, Pecr, Per1, Perp, Pgk1, Pkd2,
Pklr, Plaat3, Plin3, Plpbp, Plpp6, Pnpla2, Pon2, Popdc2, Ppargc1a, Ppfibp1, Ppp2cb, Prelid1, Prlr, Prss8, Psat1, Ptcd3, PTHR1, Ptpa, Pum2, Pxmp2, Rab6a, Rai14, Rapgef5, Rbm39, Rbpms2,
Ren, Rfk, Rida, Rin2, Rpl6, Rps20, Rps5, Sap18, Sat2, Sc5d, Scn4a, Sec23b, Selenbp1, Selenop, Sephs2, Sert1, Sertad2, Shmt2, Slc13a2, Slc25a10, Slc25a25, Slc25a45, Slc27a2, Slc28a1, Slc29a3,
Slc35b2, Slc3a1, Slc4a4, Smad5, Smc3, Snw1, Snx3, Sod1, Spag9, Sparc, Spcs3, Spp2, Srrm2, Ssna1, Ssrp1, Stat3, Stmn1, Suclg1, Dst, Swi5, Tacr1, Taf4, Taldo1, Tcea3, Tcp1,
Tent4b, Thnsl2, Timm8a1, Tle5, Tmbim6, Tmem150a, Tmem252, Tnfsf12, Tns1, Tomm22, Tpcn1, Tpd52l2, Tprg1l, Tpt1, Tsc22d1, Txn1, Txnip, Ubald1, Ube2f, Ubqln4, UGT1A6, Uqcrc2, Usp2, Usp21, Usp5,
Vamp2, Vdac2, Vipr1, Vps51, Wdr13, Wsb2, Zc3h15-ps3, Zfp354a, Zwint

Down-regulated or lower (291):
Aadat, Abca2, Acadl, Acat1, Acta2, Actl6a, Acyp1, Adi1, Akr1b1, Alas2, Anapc11, Anpep, Anxa1, Anxa5, Apoo, Arhgef12, Aspg, Atp5f1c, Atp5f1d, Atp5mc1, Atp5mc2, Atp5mc3, Atp5mf, Atp5po, Atp6v0b,
Atp6v1c1, Babam2, Bckdhb, Bex3, Bnip3l, Bola3, Bpnt1, Bri3, Bsg, Btf3, C13h1orf116, C18h18orf32, C5h1orf210, Calb1, Calm2, Camk2n1, Canx, Casr, Cdc50a, Cdh1, Cela1, Ces1c, Cfl1, Ciao2a, Cideb,
Cisd1, Cisd3, Clcnka, Clns1a, Cltc, Cltrn, Cmpk1, Cndp1, Cops9, Cox14, Cox19, Cox5a, Cox7a2l, Cox7b, Cpq, Csde1, Cul3, Cxcl12, Cyb5a, Cyb5b, Cycs, Dcn, Defb1, Dnaja2, Dnpep,
Dnttip2, Dpp7, Dusp11, Eef1b2, Egf, Eif2s1, Eif2s2, Eif5, Enpep, Ephx2, Eps8, Espn, Ethe1, Exosc4, Fam120a, Fam98a, Fbl, Fbxo22, Fbxw5, Fcgrt, Fibp, Flna, Fth1, Fxyd2, Gatad1,
Gatm, Gbe1, Ggh, Gphra, Grpel1, Gsta2, Gstp1, Gucy1b2, Hbp1, Hdac6, HIAT1, Hikeshi, Hnmt, Hprt1, Hspe1, Igfbp5, Immt, Itm2c, Itpa, Ivd, Kgd4, Khk, Klc4, Klf9, Pnp,
Kmt5a, Lactb2, Lamtor1, Ldha, Ldhal1, Ldhb, LOC100125365, LOC103690178, LOC302085, Lsm14a, Ltap1, Lyz2, Macroh2a1, Manba, Map3k12, Mbd3, Mdh2, Mgst1, Mpc1, Mrpl16, Mrpl17, Mrpl18, Mrpl28, Mrpl43, Mrpl53,
Mrps23, Mrps25, Mrps33, Mrps35, Mrps7, Msrb1, Mtch2, Mtx2, Nap1l4, Naxd, Ncbp1, Ndfip1, Nedd8, Nherf1, Osbpl9, Pacsin2, Pdcd6ip, Pfdn5, Pgam1, Pgap6, Phb2, Plac8, Pom121, Pop5, Ppa1,
Ppp1ca, Ppp1cc, Prdx1, Prdx2, Prph, Psma5, Psma6, Psmb10, Psmb3, Psmb4, Psmb7, Psme1, Psph, Pts, Rab11a, Rab11b, Rab29, Rab5if, Rack1, Ran, Rarres2, Rbis, Rbm8a, Rbmx, Rbp1,
RGD1561181, Rnf10, Rnf7, Rpl10a, Rpl21, Rpl23, Rpl32, Rpl35a, Rpl39, Rps10, Rps11, Rps15, Rps17, Rps19, Rps3a, Rps8, Rpsa, RT1-Da, Rtl8a, S100a16, S100a4, Samm50, Scoc, Sdf2l1, Sdhb,
Sdhd, Selenof, Selenow, Sephs1, Septin2, Sesn1, Sfr1, Sft2d2, Skap2, Slc17a5, Slc22a12, Slc22a18, Slc22a2, Slc25a3, Slc2a5, Slc6a18, Slc7a12, Snapin, Son, Sostdc1, Srsf5, Stard7, Stip1, Sult1c2a, Tagln,
Tagln2, Tarbp2, Tbce, Tff3, Tfrc, Tmed10, Tmed2, Tmed7, Tmem126a, Tmem14c, Tmem218, Tmem256, Tmem50a, Tmlhe, Tmt1a, Tnfsf13, Tollip, Tspan12, Tuba1b, Tubb4b, Txndc12, Txndc15, Uba2, Ube2r2, Umod,
Uqcc2, Uqcrh, Urod, Use1, Uso1, Vdac3, Wdr12, Xpo1, Xylb, Ybx1, Ybx3, Yipf1, Ywhah, Zfand6, Zfp36l1, Zfx

Gene list: Fluvastatin-94 mg/kg in Corn Oil-Rat-Kidney-1d
